# GSE216274,GSE216292 4 V 2 PALBOCICLIB HUMAN

Organism: Homo sapiens
Source: Enrichr library RummaGEO DrugPerturbations 2025
Set type: genes differentially expressed after treatment with a drug or compound
Resource: https://rummageo.com/

Up-regulated or higher (1472):
ZBTB26, FAM171A2, SLC29A4, ARHGEF18, RARG, PKN1, TUT7, FRAT1, MCL1, GALP, DDIT4, SRGAP1, CDH23, RGS4, APOE, FBXL19, TPST1, TCP11L2, H4C15, AUTS2, IGFBP6, ZNF649, MOAP1, SRCIN1, TTC28,
ZNF84, TGM2, FDFT1, PROC, EFNA1, PROS1, LRRC61, DOCK4, GOLGA6L9, SH2D4B, MAFF, SLC38A7, ZFAND3, NCOA3, NFYA, POC1B-GALNT4, HBP1, PDZK1, USP27X, GPRC5A, EBF1, PBX3, PIGM, BHLHE40, B4GALT7,
MYH9, BCAR1, KDM4A, ACP6, ZNF821, SPTBN1, WDR48, PRAF2, BIN1, RNF44, NHLH1, ULK2, SLC35E2B, SUSD6, ZSCAN18, CACNA1B, HTN3, RNF38, ZNF362, PPP1R18, TUBA1A, ANKS1A, ZNF669, PACSIN2, CRCP,
DSCAM, TTYH3, BEX5, USP30, PRR36, KRT81, KIF13B, SERPINE2, ZNF711, WDR45, PXDC1, ITPKB, ZNF827, ACTA2, DLK2, TSPAN6, NR4A2, NCAM2, MPP2, BDKRB2, CYP26B1, PRSS23, SOX4, EAF1, CLCF1,
CRAMP1, CORO2B, DZIP3, GDPGP1, SLC37A3, C3AR1, DPYSL3, PLAU, PIRT, SMOX, PCDHGA4, EGR3, ERV3-1, ELMO2, LRRTM3, NATD1, PRRC2B, NIPSNAP1, CCN2, CAPN9, GSN, CLCN6, LAMA4, SDCBP, OCRL,
RHBDD2, CHAC1, BCR, CNTRL, PTPRF, OPTN, HTR1A, SLIT2, POLD4, MEIS1, TSPAN14, FGD6, CDC42BPB, CREB3L4, NDRG4, THBS2, GLIPR1, PCSK5, RADX, EFNB3, RGS12, FXYD5, TBC1D16, GALC, TRIM32,
CDK5R1, FIG4, GIPR, PRKCI, MEGF6, FILIP1L, ERCC2, SPTBN2, ODAD4, ZNF367, PCBP4, TRAK1, ADGRG1, ARHGAP23, ASXL1, STARD3NL, DDIT4L, MARCHF2, TTC3, TMEM184A, NEUROG2, CFAP95, SEPTIN6, B3GALT2, OLFM2,
ATOSB, GSDME, H2BC4, HEY1, ULBP1, NKX3-2, MYADM, AKNA, RALGDS, STX3, SMIM44, ZFYVE27, PLEKHB1, EVC, TRIL, RBP1, MLLT11, HTR2C, NOTCH3, MKRN1, ASB1, ARHGDIB, SLC47A1, ARHGAP18, HOXD10,
NUB1, HOXD9, WNT5B, THBS3, AEBP1, ASNS, LBX2, RALGAPA2, EIF2AK3, ZBED3, DCHS1, TP53TG3F, INAFM1, CMIP, ZNF44, ATP13A2, TAX1BP1, SPINT1, TSPAN17, ZBTB46, IGSF9, STAT5A, KIF5A, FAM227A, GBX2,
NFIL3, LONRF1, CCDC112, PPP1R12B, FMNL3, HDX, TAGLN3, TDRP, RMP64, GPR173, CXCL8, TECRL, PLCG1, RNF146, DENND2A, HOXC6, TNFSF18, MBTPS2, EPCAM, ZNF862, TMEM25, SUPT3H, TRIM33, C12orf76, NPTX1,
SORCS2, BCAS3, TP53INP2, HOXD8, KRT80, NPR1, ABCA1, GRAMD1B, ALDH3A2, ZNF189, CYFIP2, CACNA1C, DLGAP4, FOXP1, RAB38, SLC29A3, SYDE1, IL1RAP, PCDHA11, ZNF703, FSD1L, RTL6, PTPN18, ZNF532, DGKD,
SETDB1, REM2, THBS1, KIAA0232, SLC45A3, PHOX2A, DHRS7, LYG2, ZHX2, RNF157, MCF2L, IGFN1, NGEF, FGD1, GSK3B, RNF130, NACAD, SIGIRR, RHOC, PTGFR, PPARD, MAGEL2, ARMCX3, GPR62, SBF1,
C2orf81, CCDC82, FOXO3B, C5orf47, SUSD1, LGR6, COL6A3, DYNC1LI2, BRIP1, RASGRF2, KLF12, AKAP6, WARS1, SAMD10, PLXNA2, ATXN7L3B, MEF2D, ECEL1, SEMA6C, ABCG1, ZER1, SYT4, TMC6, ARHGEF11, UBE2E2,
GDF15, CRTC3, DACT3, PLIN2, IFT70B, TRAPPC8, ZFP14, ADAMTS14, MEX3D, KCTD1, SERF1B, MCF2L2, PEMT, BASP1, PLPPR3, AMER3, DCSTAMP, DUSP15, IL13RA2, SCAPER, GOLGA8A, ASB2, ZNF316, CARD10, MAPK8,
ASAH1, NINL, PLXNA3, AFF4, ZNF425, CEACAM1, SWT1, IGDCC4, PICK1, PITPNM2, SMIM24, CHD6, TUBB4A, B3GNT4, AMOTL1, SCRG1, C1D, EFNB2, UBE2L6, KLHDC8A, ARHGEF10L, VAT1, RAB5A, NCAM1, WDR11,
ZNF740, ANGPTL4, ABR, SCN2A, SMIM29, PARP8, PLXNB1, SYNGAP1, BACH2, ABL1, ZNRF1, KRT86, C1orf116, IRGQ, ZNF69, FAM20C, MARS1, PNMA2, OLFML3, BSDC1, PTTG1IP, TMC7, ZMAT1, NYAP1, FAM234A,
DPP6, RBM20, NFATC2, VTN, COL22A1, PORCN, CRYGC, PRDM8, SLC44A2, ZNF428, PSEN1, HAS3, ZNF423, CTSB, CLIP4, TSPYL2, SMIM28, DNAH1, SATB1, FBXO32, COLQ, CCDC171, OLFML2B, TULP4, ASIC1,
SUSD2, PWWP3A, SLC7A4, BRD3, PCDH12, SOCS4, ZFTA, LRP10, ZC4H2, PHF6, C22orf23, PTGFRN, MGRN1, ATP7B, WIPI2, RAB43, LRP6, PMAIP1, RTN4, EFNA4, ITPRIPL2, RAB3D, MAP1LC3B, PSAPL1, TRANK1,
B3GNT7, SLC4A8, PACS2, PHC2, ULK4, MATN3, SEMA3G, AIF1L, GALNT17, PRR23A, RAB20, CRACD, BLCAP, RCSD1, TUBB3, LATS2, PTPRG, RDH10, MIB2, LOC100288966, GPR83, ARHGEF2, NCAN, CYTH4, CRYGD,
SLC67A1, KIF5C, OGT, MB, ZFHX2, PTPRH, ZNF33B, CTIF, FOXO3, MYO9B, NCSTN, ANKRA2, GOLGB1, JUP, SLC4A7, SMPD3, ARL8A, USP11, MDK, EHD3, PTAR1, DCC, ACKR3, C6orf89, MPP4,
KDM6B, MICALL1, ST8SIA6, ULK1, SNAP25, LIF, ABCG4, OPN1SW, ZBTB18, KIF3C, ZSCAN9, STRIP1, CAMK2N1, FBXW11, ARHGEF7, CUEDC1, ZDHHC9, FAM163A, LRG1, KLC4, MAST4, KCNMB4, PDLIM7, ADARB1, VPS13D,
KCNA3, MEX3B, WWTR1, ANKRD13B, TJP1, PNMA3, GMIP, NPPC, PRRT1, TMEM178A, ZBED1, PELO, MSRB3, CREB5, KCTD7, SPATA31H1, MAN2A2, PDE11A, MRTFA, PCYT1B, RBM15B, MB21D2, KRTAP4-16, PRKX, RAB2B,
ORAI3, NBPF12, AXIN2, PFKFB3, KCTD10, FNDC5, COL5A1, PDE4D, SSC5D, LONRF2, DAAM1, KIF1A, LTBP1, SP6, DNMT3A, KDM5B, EVL, ARSI, SH3BP2, MCHR1, VSIR, ELAPOR1, LDB2, PRKCH, SHC2,
BCL9, BDH2, HGFAC, FURIN, PITPNM1, HOXC5, IQCJ-SCHIP1, BCO2, ST3GAL2, IGF2, ZSCAN26, SERPINH1, INPP5F, FOCAD, GPC2, VASH2, SALL2, PDZD4, ZMIZ2, CAVIN1, TNFAIP1, SMPX, TRPC4AP, BATF2, NPY1R,
RARA, ZKSCAN8, SCG5, PHLDA1, H6PD, MYPN, PTGIR, CCNG2, FGFRL1, ABCC8, AGO1, EFHC1, SLC30A3, VLDLR, ARHGAP40, CLSTN3, MACO1, MYO7A, NUAK1, XPNPEP1, POGK, PHLDA2, CD248, CORO2A, LARP6,
PCMTD2, BRSK1, CSNK1D, NCALD, SEMA6B, SERPING1, PLPP4, SDC3, PIGN, KANSL3, HOXB3, CHD4, ISG20, BEX2, MCC, SH3BP1, CALCB, ALDH1L2, ARHGEF3, SYNGR3, SYT16, DNASE1, CALCA, RAPGEF4, IER2,
OSR2, MYC, EVC2, SNCG, PARP6, PRKCE, ZNF419, EIF4G3, PACC1, MCRIP1, APBA2, CEBPD, PRSS56, HBEGF, SYT5, LZTS1, ZNF37A, GDNF, SKIDA1, IDUA, KBTBD11, DCTN5, PIK3R3, NALF2, HRNR,
XNDC1N, YTHDC2, HACD3, CEMIP2, EXOC4, CCNL2, MOGAT3, DYRK1B, DNAJB5, EPHB3, TCEAL8, USP9X, RIMKLB, ZKSCAN2, CCDC40, EHBP1L1, IGSF1, HSBP1L1, USP32, SERINC1, FN1, THNSL2, FREM1, SKIL, DMWD,
ZNF358, TMEM59L, HID1, IL10RA, AK3, FAXC, CHGB, YWHAG, MIB1, CD163L1, NAV1, MSI1, ULBP2, BMERB1, DCX, CLASP2, ARHGAP42, RASSF4, KCNMA1, GABARAPL1, GAA, SSH1, MEX3A, SLC5A10, TAFA3,
CRELD1, FBXL20, UPP1, BORCS5, LYL1, ARID1A, APBA1, NR2F1, SPMIP4, NCBP2, H3C7, ITGB8, ACTN4, TP53BP1, MARCKSL1, LINGO1, SOX8, CBFA2T2, NADSYN1, ARG2, VDR, KRABD4, CEP170B, HOXD11, TOM1L2,
CTSC, WDR44, STAU2, ENO3, CCDC186, HRK, CFAP276, FRMD4A, CHEK2, MORC3, RNF11, RUSF1, CNTNAP5, RAB11FIP1, CBLN3, EVI5L, PCDHB14, GOLGA7B, ZMIZ1, SVEP1, FAM117B, MMAB, LLGL1, SYNPO, TM7SF2,
VWA2, AGPAT4, SPINK9, PJA1, ENPP6, HGSNAT, TM9SF2, ALPK2, STK10, LRRC75B, KRT7, PDCD4, ITGB5, MROH8, PLCD1, CCDC3, ITGB1, SHC1, TP53INP1, PLXNB3, BRINP3, PPM1L, MRAS, PCGF3, ITGA4,
SLC6A17, STAC2, MAP6, HDAC11, ZNF48, MAFK, BMF, ZBED6, DDX6, SLC22A1, SMG6, SMAD3, ZFYVE1, RTN4R, DIP2C, CASP6, MBTD1, IQUB, SCYL3, ARNT2, TBC1D13, MARF1, TMEM132A, PIK3IP1, VIPAS39,
PCDHGB7, PHC1, KHNYN, SPTAN1, RAI1, HOXD3, KLC1, ZFP36L2, ANKDD1A, KRT8, NEBL, MKNK2, ATP7A, PALM, POU2AF2, ZDBF2, CBL, SLC24A1, DRC2, WDR47, COL9A2, MMP17, NAPB, FAM89B, MAN2B1,
CLMN, RARB, PGPEP1, CTPS2, RHBDF1, LPCAT3, DUSP22, WDR82, MICAL1, VANGL2, NEDD9, ADM2, MAMDC2, MVB12B, ACHE, CPT1C, CEP170, SPOCK2, PPIC, TNRC6A, LOXL2, UBE2F, ACSL3, FNBP1L, COL7A1,
OLAH, CCDC80, LYPLA2, ZNF311, TCEAL7, LMTK3, SOCS6, PLCL1, MUC12, CDC42EP1, HIF1A, ST8SIA4, KLHL24, CCNDBP1, TGFB2, RHOJ, L3MBTL3, SLC6A2, SAMD14, TSPYL4, JARID2, CYP26A1, TH, PPP1R15A, ZC3H12C,
GGA1, NT5C2, TRIB3, AGPS, ARHGAP36, SEMA4G, SOX9, MAML3, ZNF784, SEL1L, KCTD11, PER3, STX1B, PRICKLE1, YIPF3, DNAAF9, ING4, CSRP1, SUCNR1, CYFIP1, ELMOD1, SLC25A29, LDLR, GOLPH3L, LASP1,
DST, PLXNA4, SQSTM1, UBALD2, ZBTB17, ZFP90, ABHD16A, POU4F1, DHCR7, GREB1, TGFBI, GGT7, CYTH3, SNN, NGB, IFIT3, HECTD4, GKN1, OCIAD2, PCDHGB1, FCHO1, LDOC1, MOXD1, AK9, FYCO1,
EDA, CDPF1, TLN2, RRAGB, SIPA1L2, HMGCS1, TRIM38, TCN2, CLIP1, SH3BP4, SCD5, THSD4, PANX1, CAMK2B, ATCAY, S1PR2, LCOR, PLP1, CREM, SLC6A9, COL11A2, ANKRD6, SGIP1, ANKRD50, BUB1B-PAK6,
KLF11, CHMP1B, PRPF38B, BTRC, DCUN1D3, HOMER3, PHLDB1, PDE4B, PTPN12, AHCYL2, FAM222B, ODF2L, DTX1, MDFI, PDE5A, DOCK6, GPRASP2, GNB5, INPP1, IRX3, INTS3, PKD1, PCDHB16, ST8SIA1, PPM1J,
EHD4, PCNX2, SREBF2, SMARCC2, TNFRSF9, TTPAL, CLSTN1, H2AC6, COL6A2, SLC23A1, CTHRC1, ISL2, WDFY3, CSNK1G1, ACP5, CRB1, FAM241B, CRTC1, MID1IP1, GPIHBP1, PAEP, RGS11, COL26A1, ASB15, KLHDC7B,
TACC2, UBALD1, CYP26C1, NIT2, MARCHF6, RCAN2, CERS1, FIGNL2, SBK1, DUSP6, SLC16A3, NES, CERS6, LPAR2, SEMA4B, ARSD, DEFB134, GLIS2, TOX2, MAPT, ZNF462, GPR161, AGRN, SMAGP, USP20,
SRC, TMEM72, DGKQ, DLG5, ARID1B, KRT18, CALCOCO1, TMEM154, COL1A1, SMARCA1, FBLIM1, FGF5, BBS9, NPRL2, LITAF, DHRS3, ZMYM4, UBL4B, CTNNA1, TTBK1, MYCT1, RIT2, MYO1E, GORAB, PLAUR,
SH3BGRL2, CDR2L, SPRED3, KRABD2, TRIM5, TM4SF4, PHGDH, FLNA, ZNF512, SERPINB9, PAPPA2, LMBR1L, SLC2A3, PNOC, PPP1R1B, TMEM74, C20orf96, CPNE9, FLOT1, MYH15, FAM193B, ABI3BP, FAM171A1, CDC42EP5, GNG2,
WASHC2C, ZMYND8, KIF1B, SYT12, SKOR1, NLGN3, RASAL2, MEI1, ASAP1, PDGFRA, ITGB3, ETV3, SPINK5, STMN4, AQP12B, CDS2, KIFAP3, ZNF469, PLEKHG5, CYP51A1, ISYNA1, TSC22D3, PLEKHB2, ARHGAP31, KRABD3,
SEMA4F, ZNF853, NCOR2, MYRIP, TCF7L1, SLC25A23, NHSL1, KIAA1328, PRDM4, DCP1B, GTF2IRD1, RNF122, COL6A1, STRADB, ARHGAP26, RAB5B, SLC4A3, ARL15, SSBP3, NMRK1, ERVFRD-1, TMEM260, OBSCN, UBE2E1, NOL4L,
SNX30, HIPK2, TGFBR1, ZNF572, ERFE, HOXC9, FOXO4, FBLL1, JPH4, RAB6B, MLPH, USP40, IGF2R, GFOD2, RET, BMP1, TCEA3, SPATS2L, ATF7IP2, PMFBP1, SLC27A3, QSOX1, GTPBP2, KMT2E, ZNF677,
KCNJ11, HOXD4, PLAT, NARS2, LNX1, MAPK10, BEST1, PTPRS, NCKAP5L, DCT, NICOL1, CD200R1L, ZSWIM4, PPP2R5B, PCDHB3, B4GALNT3, DTNA, MYOF, GPT2, ITPRIP, MYCL, SEL1L3, LIMK1, ITGA3, UBE2Q2,
MEST, AGAP2, PIANP, CNKSR2, AGAP1, CHRM3, KLHL29, RFTN1, NYNRIN, PXDN, PDGFRB, TNFRSF21, OTUD1, SMURF1, SULT1C4, FAM181B, SH3KBP1, EPHA2, STAMBPL1, NKAIN1, CRLF1, GFPT2, MN1, SNX29, COXFA4L2,
SCN5A, LRRC49, HEBP2, SARAF, DKK1, REST, MAGED4, SHANK3, DBN1, TUG1, ARFGEF1, WDR86, PBXIP1, RBM4B, CLIC1, LMCD1, FZD2, TMEM237, PCNX4, GRAMD1A, PARD6G, ZNF467, TNKS, ZNF528, ZFHX3,
HIP1R, CLIP3, ELFN1, FNDC4, KDM4B, COL12A1, PLEKHA8, GJA5, ZFP69B, ABTB2, HOXC4, SPTLC2, HMCN2, VPS37B, TSPAN11, TPM2, RAPH1, YPEL5, ARHGEF17, TNFRSF10B, LOXL3, SH3BP5, STK40, QRFP, ORAI2,
POFUT2, IDH1, SH2B3, NISCH, ZSWIM8, ANO8, GPSM1, LHFPL2, B3GNT5, INHBE, YEATS2, RND3, MOB3A, VPS26C, SLC16A9, CFHR5, TANC1, ZNF793, PHLDB2, METRNL, CUL7, CCDC188, HIC1, GFRA1, ARK2C,
DUSP8, DPYSL4, LTBP3, LIMD2, RASSF2, VPS39, MAU2, ASAP2, NOVA2, KCTD13, MLYCD, CYP3A5, RTN2, KCNIP3, TCTN1, ABCC10, TMC3, C1RL, FAM149B1, BCL7A, CASK, PSKH1, MAP4K4, IQCN, GAL3ST4,
MYO5A, PIK3R1, VPS8, ALS2, AP2B1, GATAD2B, WDFY2, CYP1A1, POTEE, PLK2, CPA4, TNFRSF1A, ARFGEF3, ATRN, SLC17A8, FADS2, PIK3CG, ZNF117, DACH1, SYNGR1, HLCS, DIXDC1, DNM3, KRTAP5-1, TUBB2B,
GPSM3, ADAR, RICTOR, MARK1, TFDP2, TUT4, ZNF219, DNAJC12, CNN2, APLF, STXBP5, RAB39B, SLC35D2, VGF, COPA, SERAC1, SLC75A1, FLNB, C10orf67, BOD1L1, SLC1A4, ARL10, ADAMTS7, SCN4A, SOCS2,
NCK2, TMTC4, DACT1, ATP1B2, DCLK2, PTH2R, IFFO2, RAMP1, TMEM86A, UNC13D, DCAF5, PLPP6, NPIPA2, RDX, CACNB1, IFT81, SPOCD1, CRABP2, CACNB3, RGL2, DCBLD2, DNAJB6, ZKSCAN7, ARMC12, SEMA4C,
FNDC3B, MIDN, BEX4, MARCHF9, COL5A2, PCDHB9, PGAP1, DCLK1, GAB2, B4GALNT4, BTG2, PNMA8C, TOP2B, MMP15, TNS3, IL33, SLC37A1, RNF24, NREP, CHMP4B, CRMP1, TRIM46, PGM2L1, RBPMS, MAPK8IP3,
ZKSCAN1, CYBC1, STK32B, STOX2, TBCK, HOXC10, AJUBA, ETS1, WNT9A, CADM4, ACP2, SECISBP2L, USP6NL, ZSCAN16, PBX1, SERF1A, GPR160, CARS1, CFI, CERS4, CTTNBP2NL, EBF4, CCNJL, PPARG, HMGCR,
MATK, PLEKHA6, LRRC4, PRSS57, GNG8, EXOC6B, FAM131B, ITGA1, ANKRD11, SPPL3, PLSCR3, ZNF627, WDR26, JAG1, AMOTL2, PRIMA1, MSANTD3-TMEFF1, SLC44A5, MUCL1, HYOU1, CLIP2, MTHFR

Down-regulated or lower (722):
AARS2, ABCE1, ABHD3, ACADS, ACADSB, ACD, ACOT7, ACSF3, ACTR6, ADIPOR1, ADRA2B, ADRM1, ADSL, AHSA1, AIFM1, AIMP1, AK6, AKR7A2, ALDH2, ALDH4A1, ALDH7A1, ALYREF, ANAPC15, ANAPC5, ANAPC7,
ANKRD18B, ANLN, ANP32B, AP5S1, APOBEC3C, APOO, APRT, APTX, ARHGAP11A, ARHGDIA, ARPC1A, ARPC2, ATAD3A, ATG3, ATP5F1B, ATP5MC2, ATP5MJ, ATP6V1F, AURKA, AURKB, BANF1, BCS1L, BDH1, BIRC5, BLMH,
BRCA1, BRI3BP, BRIX1, BRMS1L, BUB3, BUD23, C11orf98, C1QL1, C1QL4, CACNA2D2, CAMKMT, CASP3, CBR1, CCDC124, CCDC43, CCHCR1, CCNA2, CCNB1, CCNB2, CCNE2, CCNI, CDC20, CDC25B, CDC5L, CDC6,
CDCA2, CDCA5, CDCA8, CDH24, CDK5RAP1, CDKN3, CDON, CENPB, CENPE, CENPK, CENPM, CENPN, CENPO, CENPQ, CENPS-CORT, CENPU, CENPX, CEP15, CEP152, CEP20, CGN, CHAF1A, CHAF1B, CHCHD2, CHCHD3,
CHLSN, CHN1, CHRAC1, CHTF18, CIAO2A, CIAO3, CINP, CISD3, CKS1B, CLN6, CLPP, CLSPN, CLU, CMC4, COMMD4, COMMD8, COPRS, COPS3, COPS5, COPS6, COPS7A, COQ2, COQ3, COQ4, COQ9,
COX5B, COXFA4, CRYZ, CS, CSTB, CTNNAL1, CTR9, CTU2, CWC15, CWF19L1, CYB5A, DCLRE1B, DCPS, DCXR, DDTL, DDX11, DDX18, DDX23, DDX28, DDX39A, DDX41, DDX54, DDX55, DDX56, DEGS1,
DHRS4, DNAH10, DNAJA3, DNAJC21, DNAJC8, DNM2, DOHH, DOK4, DOLPP1, DONSON, DPEP2, DPEP3, DPH2, DPP9, DRD2, DSCC1, DSN1, DTL, DTYMK, DUS1L, E2F1, ECHS1, ECI1, ECSIT, EEF1D,
EI24, EIF2B1, EIF2B3, EIF2B5, EIF2S1, EIF3G, EIF3I, EIF4A3, EIF4E2, ELMO1, ELOA, ELOC, ELOF1, ELP5, EMC8, EMG1, ENKD1, EPHA5, EPOR, ERAL1, ERH, ERLIN1, EXO1, EXOSC2, EXOSC6,
EXOSC9, FAIM, FAM120A, FAM3C, FANCG, FANCM, FBXO8, FDX2, FEN1, FN3KRP, FOXJ2, FOXM1, FUZ, GADD45GIP1, GAN, GAPDH, GAR1, GATB, GCDH, GCLM, GCSH, GEMIN6, GET3, GINS1, GK,
GLRX2, GMNN, GNB1L, GNB2, GON7, GPATCH1, GPATCH4, GPN3, GPR155, GPS1, GPS2, GRM3, GRXCR1, GSTM2, GTPBP6, GUK1, H2AX, H2AZ1, HADH, HAND1, HAT1, HAUS1, HAUS2, HAUS8, HAX1,
HDAC9, HELLS, HMGN1, HMGN2, HMGN3, HNRNPA2B1, HNRNPA3, HNRNPAB, HNRNPD, HNRNPDL, HNRNPH1, HNRNPH3, HNRNPL, HOMER2, HSPA14, ICA1, ICMT, IDH3A, IDH3G, IFT56, IL11RA, ILKAP, IMPDH1, INF2, INSM2,
IRX5, IRX6, ITGB1BP1, ITPA, ITPR1, ITPRIPL1, JADE1, JMJD6, KAT2A, KAT8, KHK, KIF11, KIF14, KIF15, KIF1C, KIF22, KIF23, KIF2C, KIF4A, KLF15, KLF16, KLF2, KNL1, KNSTRN, KPNB1,
L2HGDH, LAGE3, LDLR, LMF2, LMNB2, LRP11, LRR1, LRRC45, LRRC59, LRRFIP1, LSM5, LY6E, LYAR, LYRM4, LYSET, LYSMD2, MAK16, MALSU1, MAP3K4, MAPK9, MARS2, MARVELD1, MAZ, MCM3, MCM4,
MCM5, MCM8, MCMBP, MCRS1, MCUR1, MDM2, MEA1, METTL1, METTL26, MGME1, MICOS13, MLST8, MMS22L, MOGAT2, MRGBP, MRM2, MRPL1, MRPL11, MRPL12, MRPL17, MRPL18, MRPL20, MRPL24, MRPL30, MRPL34,
MRPL38, MRPL43, MRPL48, MRPL51, MRPL53, MRPL54, MRPL58, MRPL9, MRPS10, MRPS24, MRPS34, MRPS35, MRPS5, MRPS7, MRTO4, MTFMT, MTFP1, MTRR, MZT2B, NAA15, NAA20, NAAA, NABP2, NAT10, NAXE,
NCAPD2, NCAPD3, NCAPH, NCAPH2, NDUFA6, NDUFAB1, NDUFAF8, NDUFB10, NDUFB6, NDUFB7, NDUFS3, NDUFS4, NDUFV1, NEDD8, NEIL3, NEK2, NEK4, NELFB, NELFE, NENF, NF2, NFATC2IP, NFKBIE, NGDN, NIF3L1,
NIPSNAP2, NLRC5, NLRP2B, NME1, NME2, NOC2L, NOC4L, NOL10, NOL12, NOL8, NOP2, NOP56, NPM3, NRM, NTHL1, NUDT1, NUDT5, NUF2, NUP188, NUP35, NUP37, NUP43, NUP58, NUP93, NUSAP1,
OAS3, OAZ1, OGFR, OLFM1, OLFM3, OPRD1, PABIR2, PAGR1, PAICS, PAM16, PAQR4, PARP2, PAXX, PBK, PCBP2, PCDH17, PCDH9, PDGFRL, PDHA1, PEBP1, PES1, PEX2, PGAM5, PIGH, PIGW,
PIK3R4, PIMREG, PKMYT1, PKN3, PLK1, PLPPR4, PMF1-BGLAP, POC1A, POLA2, POLD2, POLD3, POLE2, POLE3, POLR2C, POLR2E, POLR2H, POLR3B, POLR3K, POP5, POP7, PPAN-P2RY11, PPIE, PPP1CA, PPP1R14B, PPP1R16B,
PPP6R1, PRC1, PRDX3, PRDX4, PRIM1, PRKCA, PRMT6, PRNP, PROC, PRPF4, PRRT4, PSMA3, PSMA6, PSMB10, PSMB6, PSMC3, PSMC5, PSMD12, PSMD6, PSMD7, PSMG1, PSMG3, PSRC1, PTDSS2, PTGES2,
PTH1R, PTPN2, PTRHD1, PTTG1, PYCR3, R3HCC1, RAB1B, RAB24, RAB33B, RAB5IF, RABGGTB, RABL6, RAD23A, RAD51AP1, RAD51D, RAD54L, RAD9A, RAN, RANBP1, RAP1GAP, RAX2, RBBP7, RBM17, RCC1, RCC1L,
RCCD1, RECQL4, REEP4, RERG, RFC2, RFC4, RFC5, RFWD3, RFXAP, RHOT2, RINT1, RIOK1, RMDN3, RNASEH2A, RNASEH2B, RNASEH2C, RNF34, RPA3, RPH3A, RPL19, RPL23A, RPL26L1, RPL27A, RPLP0, RPP25L,
RPS15, RPS19BP1, RPS21, RPS26, RPSA, RPUSD1, RRM2, RRP9, RTEL1, RUMY3, RUVBL1, RUVBL2, SACK1D, SACM1L, SAP18, SAP30, SAPCD2, SART1, SCAMP3, SCRIB, SDF2L1, SDF4, SDHA, SDHB, SDHD,
SDR39U1, SECISBP2, SELENOO, SERINC5, SH3GL1, SHCBP1, SIVA1, SIX3, SKA2, SKA3, SKIC8, SLBP, SLC10A4, SLC16A7, SLC1A3, SLC25A11, SLC25A19, SLC25A21, SLC25A33, SLC25A39, SLC25A5, SLC29A1, SLC31A1, SLC37A4, SLC38A12,
SLC4A1AP, SLC52A2, SLCO4A1, SMCO4, SMIM10, SMIM7, SMYD5, SNAPC5, SNRNP25, SNRPB, SNRPC, SNRPD2, SNRPF, SNRPG, SNU13, SNW1, SNX17, SNX2, SNX3, SNX5, SOAT1, SOD1, SOX18, SPAG5, SPC24,
SPC25, SPCS1, SPSB2, SRP19, SRP68, SRPRA, SRRT, SRSF1, SRSF2, SRSF9, SSNA1, SSRP1, SSX4, ST20-MTHFS, ST3GAL4, STARD7, STIM2, STUB1, SURF2, SUV39H1, TACC3, TACO1, TBCA, TCF19, TDP2,
TEDC1, TELO2, TENT4B, TFDP1, THAP11, THAP3, THOC3, THOC6, THOP1, THUMPD2, TIMM13, TIMM21, TIMM29, TIPIN, TLCD1, TMEM141, TMEM18, TMEM214, TMEM243, TMEM250, TMEM70, TOMM22, TOMM40, TOMM7, TOR3A,
TPI1, TPST2, TPX2, TRABD, TRAPPC2L, TRERF1, TRMT2A, TRMT61A, TRMU, TROAP, TTLL12, TUBA1B, TUBB4B, TUBG1, TUBGCP3, TUBGCP4, TYMS, UAP1L1, UBAC1, UBR7, UCK1, UCP2, UMPS, UNG, UQCC2,
URB2, USP1, USP28, USP39, UTP18, UTP4, VTA1, WDR18, WDR4, WDR76, WRNIP1, XAB2, XPO1, XRCC6, ZC3H15, ZGRF1, ZMYND19, ZNF138, ZNF442, ZNF511, ZNF704, ZWINT

Study: GSE216274, GSE216292
